Gene list: Pgrmc2 Intracellular Heme Chaperone GSE124621 1
Species: Mus musculus
Database: Enrichr library RNAseq Automatic GEO Signatures Mouse
Study: GSE124621
Set type: genes differentially expressed between conditions of a GEO RNA-seq study

Up-regulated or higher (250):
Tex264, Ankrd23, Rragd, Snx21, Tpsb2, Gnpda1, Tmed3, Fgf13, Rnpepl1, Kcnc1, Vav2, Actn3, Evc2, Shpk, Dcxr, Myoc, Atp5mc1, Fbxo36, Nrap, Tnnc2, Ston1, Mylk2, Acaa1b, Obscn, Gm4482,
Sfrp1, Ogn, Gm10171, Kidins220, Yipf5, Peg3, Fhl3, Jmjd7, Eef2k, Cd63, Slc25a16, Btbd9, Slc41a3, C7, Mpz, Cyp2e1, Gm19680, Cntfr, P4htm, Lrp5, Gm13301, Cma1, Abhd5, Svep1, Slc5a6,
Slc44a2, Lpar2, Akr7a5, Srpra, Ost4, Crat, Ckm, Pde4dip, Penk, Sh3rf2, Fam120c, BC067074, Tcea3, Myh4, Tbc1d4, Sec31a, Ppa1, Fnip1, Wls, Ccpg1, Podxl2, Tpm2, Camk2a, Unc93a, Ppp1r1a,
Tbc1d16, Hook1, Morf4l2, Ttc17, Cln5, Aldh9a1, Agt, Naprt, Fads6, Sec61g, Rtn2, Ryr1, Arf1, Sypl2, Naglu, Dhcr24, Pkdcc, Gm10600, Ptp4a3, Ky, Sgca, Ylpm1, Tmeff1, Trim35, Pcbp4,
Ppfibp2, Mapk14, Ago1, Snd1, Gm11868, Phf24, Sec16b, 1110002E22Rik, Abcd4, Ctsz, Neb, Ankrd33b, Speg, Ehmt2, Gpr107, Mlec, Ank1, Cnot8, Copa, Plppr3, Nt5dc2, Entpd2, Arfip2, Casq1, Acp6,
Gm14326, Pou2af3, Scn4a, R3hdm4, P3h4, Zfp687, Synm, Azin2, Cercam, Dctn4, Ank3, Ano10, Plcd3, Ldaf1, Slc39a13, Alpk2, Lmbrd2, Gstm6, Efemp2, Ppp2r3a, Pld2, Fto, Pvalb, Glo1-ps, Acta1,
Fhip1a, Maged2, Glo1, Zfp810, Copb2, 3425401B19Rik, Adtrp, Tgfb3, Agtpbp1, Arhgef17, Inmt, Retsat, Mybpc1, Fkbp9, Hmga1b, Tbc1d24, Tbc1d20, Dap, Slc25a34, Spata31f3, Copb1, Slc25a28, Ptpn3, Tmem214, Ptprs,
Mmp9, Uap1l1, Adamtsl5, Aldh1l2, Tmbim1, Phka1, Wnt11, Clec10a, Gstt3, Synrg, Mcpt4, Ints7, Pias2, Mylpf, Arfgap3, Tnnt3, Stt3a, Prkab2, Manba, Pde11a, Zfp9, Clec3b, Gaa, Sh3glb2, Fam114a1,
Golga4, Smco1, Rrbp1, Tnni2, Esrp2, Myh2, Agbl5, Eif4a2, Mybpc2, Otof, Arl1, Col7a1, Psen1, Cnpy3, Ttn, Tmem94, Sall2, St3gal6, Fbxl5, Il1r2, Cep120, Nradd, Atp2a1, Slc39a7, Pygm,
Prxl2b, Gm5859, Plaat1, Pdk4, Smim19, Rassf6, Sar1a, Kng1, Cope, Phgdh, Natd1, Mon2, Vezt, Kif13a, Cept1, Scmh1, Clmb, Bhlhb9, Sys1, Arfgap1, Cmbl, Slc20a2, Mapt, Gpr180, Cad

Down-regulated or lower (250):
Aars1, Abcg1, Abhd11, Acad9, Acadvl, Ackr3, Acot11, Agfg1, Aifm1, Ajuba, Alas2, Aldh5a1, Angptl8, Ank, Aplp2, Aptx, Atp10d, Atp5f1b, BC029214, Bcl3, Blvra, Bop1, Btbd10, Btd, Btf3l4,
Bub1b, Ca12, Cacybp, Cars2, Casp12, Cavin2, Ccdc106, Ccdc25, Ccdc9b, Ccl2, Cd19, Cd274, Cd52, Cd72, Cdca3, Cisd3, Cks1b, Cks2, Clic4, Cmc1, Coq6, Coq7, Cx3cr1, Cxcl9, Cyb5r4,
Dag1, Ddx21, Deptor, Dimt1, Dlat, Dock8, Dtx2, Dynll1, E2f2, Efna5, Eif1a, Eif2s2, Eloc, Ergic1, F11r, Fam111a, Fam20c, Fh1, Fmo1, Foxred1, Fth1, Fyb1, G6pdx, Gapdhrt, Gbe1,
Gbp2b, Gbp7, Gdpd3, Gfm1, Ggt7, Ghitm, Gls, Gm10032, Gm10053, Gm11407, Gm13237, Gm16503, Gm28661, Gm3252, Gm42674, Gm42715, Gm45062, Gm5069, Gm5537, Gm7285, Gm9531, Gpx1, Grk5, Gsap, H2-K1,
Haus3, Hba-a1, Hbb-bs, Hbb-bt, Hcls1, Hdac11, Hk2, Hoxa5, Hp, Hps3, Hsd11b1, Hsd17b8, Hspa4, Idh3g, Idi1-ps1, Irag2, Isyna1, Jund, Kcnb1, Kctd12, Kpna2, Kyat3, Lag3, Lamc3, Larp1b,
Larp7, Lck, Lctl, Ldha, Lep, Lfng, Lgr6, Lin52, Lmo1, Lyn, Magoh, Mc2r, Mccc1, Mecr, Memo1, Mipep, Mis12, Mpc1-ps, Mrpl4, Mrps15, mt-Atp6, mt-Atp8, mt-Cytb, mt-Nd1, mt-Nd2,
mt-Nd4, mt-Nd4l, Mtor, Mturn, Mxd1, Myo5b, Ndufa10, Ndufaf2, Ndufaf4, Ndufv1, Nfkb2, Nme1, Npr3, Odad4, Oga, P2rx5, Parm1, Pcna, Pdhb, Pfkp, Pgd, Pgk1, Pgrmc2, Pkm, Pkp2,
Polh, Pomp, Ppa2, Prelp, Proca1, Prr32, Prrt4, Psg16, Psme2, Psme3, Ptgds, Ptpn6, Rab6b, Rap2a, Rasgef1b, Rbm28, Rbm3, Rbm8a, Rmdn3, Rnaseh2a, Rnf152, Rpl34-ps1, Rspo4, S100a10, S100a11,
Scarf1, Sdha, Senp2, Slc25a48, Slc5a3, Slfn9, Sncg, Snx10, Sorcs2, Sorl1, Spag5, Spef1, Spn, Spring1, Srsf10, Srsf5, Sumo3, Suox, Syncrip, Synj2bp, Tal1, Tapbp, Tars2, Thg1l, Tmed5,
Tmsb4x, Tnfrsf12a, Tpd52l2, Traf3, Trap1, Trappc4, Trim12a, Tsku, Tuba1a, Tubb4b, Tufm, Txn1, U2af1l4, Ubap1, Ubc, Ubd, Ube2a, Uhrf1, Upf3a, Uqcrc1, Vim, Vps13a, Ybx2, Yod1, Zwilch
